CPC006 VCAP 6H-teniposide-1.25
Homo sapiens, Enrichr library LINCS L1000 Chem Pert

Set type: genes differentially expressed after treatment with a drug or compound
Resource: https://clue.io/

Up-regulated or higher (116):
FLNA ABI2 NOP14-AS1 PMP22 ATP13A1 KCND3 NPTN STAC ITGB4 DCUN1D4 LDLRAP1 CUL4B PLXNA1 MAB21L1 CDC20 EPRS1 AKR1C3 BDH2 NUDT2 EIF2AK2 MLN MTMR7 DCAF11 ATP5F1D AP2B1
DPYSL4 H2AC16 PYY XBP1 IPO5 NR4A3 SYK EHD1 CD47 CCL18 AKT1 BCKDK ARHGEF4 CORIN ALDH18A1 AIRIM RAP1GAP LOXL3 SPAG7 ATP13A3 PRDX3 NPBWR2 RARB FGF14 ZWINT
ITGB3 PDIA6 NPHP4 POLR1C ZXDB BICD2 MRM1 APOE ART1 LHCGR PTPN21 FLT1 BCL10 EIF4E LAP3 C6orf62 IGFBP1 CYTH1 AGO2 IGFBP2 PWP1 CDC25C CARD8 DHRS7 PMPCA
CERS4 GTF2H2B NPAS1 CNPPD1 EPS8 DNAH17 NR2F6 CD84 EGF PTPRC ZNF768 ABCA6 ASPH HTR5A ATXN10 ZNF821 ST3GAL6 BCL2L13 AQP1 CLEC10A ZNF83 HEXB CFAP68 LFNG ZNF451
ABCA5 ARMC6 CDKN2D PNLIPRP2 ZWILCH ZXDC AFF1 DPT LONRF3 ATP1A1 RGS9 ARID5B ATP6V1C1 NCK2 TRPM3 TANK

Down-regulated or lower (131):
ACTB ACTL8 AGK AJAP1 ANAPC5 ANKRD27 ANKRD36BP2 APAF1 ARHGAP25 ARHGAP28 ARHGDIB ARHGEF10 ARHGEF40 ARL6IP1 ARMC8 ASB1 ATP2A3 ATP2C1 ATP5MJ ATP6V1E1 ATXN7L1 BABAM2 BAD BAZ2A BICD2
BPESC1 BRD3OS BTN3A1 C2CD2 CALD1 CAMK2B CASP10 CBLB CCDC30 CD47 CD6 CD84 CD86 CDKL5 CENPA CEP104 CEP135 CES3 CHD3 CHIC2 CHKA CHPT1 CIC CLDN9 CNIH1
CNTLN COA1 COL19A1 COL4A6 COL5A1 CTRB2 CUX1 DAXX DCAF8 DEGS1 DICER1 DMAC2 DNAH3 DRD2 DSP EGFR EIF2B3 EIF4G1 ELF5 ELK4 ELMO1 ENOPH1 FBXO11 FERMT2 FGF18
FTSJ1 FUBP1 GABBR1 GFI1B GM2A GOSR1 GPATCH3 GPLD1 GPR161 GPR25 GRIN1 GRK3 GSTA1 GTF2A1 GUCA2B H2AZ2 H2BC5 HNRNPC HPGDS HROB HTR3A ITGB5 KLF9 LGI1 LMX1B
LSR MYL9 NPC1 NPY4R OXCT1 PAGR1 PDE4DIP PNLIPRP2 PPP1R17 PRUNE1 PSME2 RETREG2 RPN1 SMNDC1 STAT5B TFDP1 TIMM17B TRAPPC6A VIPAS39 ZC2HC1C ZNF783 ZNF787 ZNF79 ZNF839 ZNHIT2
ZNHIT3 ZNHIT6 ZPBP ZSCAN12 ZSCAN16 ZYX
